Gene set: CPC005 A375 24H-helveticoside-10.0
Species: Homo sapiens
Database: Enrichr library LINCS L1000 Chem Pert
Set type: genes differentially expressed after treatment with a drug or compound
Resource: https://clue.io/

Up-regulated or higher (181):
RIMS2, TAF1A, CDHR1, HECW1, ITGB6, NPEPL1, C5, PODNL1, ARHGAP35, UBQLN2, PTMA, GSTM1, CYP2R1, PLSCR2, ZXDB, PLXNA1, LAP3, ME2, PAGR1, IRS4, ITGB5, XK, CD44, GZMA, GPR137,
DLGAP2, EZH1, CRTC1, CAPN10, SZRD1, FRMPD1, ODR4, LAMP2, IFNGR1, TBC1D1, CBX4, GPNMB, KLF3-AS1, DDX31, RAD50, HADH, GABRA3, FOXRED2, LAMA2, ITGA4, CNTN2, TRAM2, PPP2R5D, CA14, ZWINT,
P4HA2, KIF5C, CASP5, ATP11B, HLF, ARHGAP28, AP2S1, MGRN1, ITCH, ARHGEF3, NEU2, NPM1, MPP3, CHD8, CDC14A, DECR2, ALG8, SLC27A3, ABCA4, TMEM106C, THAP11, PTGDR, CEP104, PSMG1, NRG1,
ASAP2, ATP2B1, PPP1R13L, HLA-C, H2BC4, HEMK1, PIH1D1, DOK4, ECEL1, TBC1D13, INKA2, MAB21L1, KCNK5, NPAT, SOX4, CCND2, UBE2C, SMNDC1, ABCF2, RHOV, FCER1G, BAP1, DAPK1, ABI2, BTF3P11,
GMFB, CUL5, PAX4, KCND3, DYSF, PPCDC, ENDOU, NEMP1, TANC2, MYOZ1, OGFRL1, JPT2, BMP15, NUSAP1, HSPA1L, NQO2, DNAJC6, HLA-DMA, ODAD2, WASHC4, AAMDC, HTR5A, AURKA, ITPR1, ETV5,
ERLIN1, AK2, CDT1, SSBP2, PPIL2, ERBB3, BAZ2A, CENPS, CYSLTR2, ZNF83, SLC29A1, CAPG, NRTN, H4C4, GDI2, FAM13B, CPD, IGFBP1, LDB1, CASP4, MTERF3, ASIC2, OR7A5, ATP2A3, SPINK2,
KIF2C, PGGT1B, KDM4B, CEP76, PREPL, CDK10, ACAA2, AFF1, RFX1, FBLN1, FBXO9, MNAT1, HOMER2, DR1, GREM2, ENTREP3, DYRK2, GRIK1, ALDH7A1, ASRGL1, TALDO1, ELF5, SLC30A10, ZNF407, ADCY2,
REEP4, ATG5, EDA, C1orf116, INF2, COL11A1

Down-regulated or lower (137):
ACAD8 ACOT7 ACRV1 ADAM20 ADCY2 ADGRB3 ADO AGBL5 AK2 AKTIP ALDH3B1 ALDH9A1 ALDOA ALDOAP2 ALPK3 APLNR APPBP2 ARAP2 ARFRP1 ARHGAP15 ARHGAP33 ARID1A ARMH3 ASF1B ASGR1
ATXN10 ATXN7L1 B4GALT3 BBIP1 BFAR BLVRA BNC2 C3 CA9 CACNA1S CADM4 CALM1 CALU CANT1 CAPRIN1 CASQ2 CCL22 CCL8 CD320 CD69 CDC45 CENPC CEP97 CHD3 CHL1
CHRNA3 CIAPIN1 CLEC1B CLEC7A CLN3 CLOCK COL18A1 COPB2 COPS8 CWH43 CYLD DAG1 DCAF7 DENR DICER1 DKC1 DNAH3 DNAJB2 DNAJC1 EBP EIF5A EMC9 EML3 EPB41L1 EPHA3
ERAP1 FAM120A FLII FLJ11292 FN1 FOXO4 FRMPD4 GALR2 GAPDH GAPVD1 GATA1 GGTLC2 GINS3 GJB3 GMNN GRIN1 GRIN2C H3C11 HBB HDGFL3 HES1 HLA-DRA HOXB8 HPCAL4 HSPA1A
IFNA14 INPP1 KCND3 KIAA0319L KXD1 LOC100170939 LYRM1 MAPK13 METTL4 MRM2 NALF2 NHLRC2 NOC2L NPAS2 NPEPL1 NTRK2 OXCT1 PCM1 PGM1 RADX RETREG2 RFC2 RPAP1 RUVBL1 SCP2
SLC19A4P SNHG20 ST3GAL5 ST6GALNAC2 TEP1 TIAM1 TRIM2 TRPV6 TUBB6 VCL YME1L1 ZNF451
